# CLPP_KO_GDS4791_539_mouse_liver

Organism: Mus musculus (genes given as human orthologs)
Source: Harmonizome dataset GEO Signatures of Differentially Expressed Genes for Gene Perturbations
Set type: gene perturbation
Association: gene-gene associations by differential expression of gene A following perturbation of gene B
Measurement: gene expression by microarray

Increased expression (271):
AADAT, ABCB9, ABCG2, ACYP2, ADAM17, ADGRV1, AGPAT1, AHCYL2, AKR7A2, ALAS1, ALAS2, AP4E1, APOA4, AQP4, ARFGAP3, ARG2, ARID2, ARSG, ASIC5, ASNS, ATMIN, ATP23, BABAM1, BAG3, BCL6,
BEND7, BHLHA9, BIN1, BMS1, BRI3, C6, CAMK2N2, CAPN8, CARMIL1, CAV1, CBX2, CCDC22, CCDC61, CCM2L, CD207, CDK5, CDK5R2, CELA1, CHPT1, CHRNB1, CIDEA, CKAP2L, CLCC1, CLIP4, CLPP,
CLSTN3, CMTR2, CNOT12, COLEC12, CPLX2, CREB3L1, CRYGN, CSGALNACT1, CXCL2, CYP2U1, CYP4A22, CYP7A1, CYP7B1, CYP8B1, DBP, DCT, DEGS1, DHRS7B, DHX30, DIO1, DMP1, DPY19L3, DRC8, DUS2, DUSP23,
EGR1, ELOVL3, EPGN, EPHA3, EPPIN-WFDC6, ERMP1, ETF1, F2R, FABP2, FAM114A1, FAM168B, FAM178B, FAM47E, FAM89A, FBF1, FBLN1, FBXL13, FBXL18, FGD4, FHIT, FITM1, FITM2, FOS, FRMD3, FRZB,
FUNDC2, GADD45A, GALM, GCK, GJC2, GNA14, GNAI1, GPC1, GPRC5B, GPX7, GRIN3A, GSDMC, GSK3B, H3C3, H3C8, H4C16, HES6, HYCC1, ID3, IFT70B, INHBE, INSL6, KDM3B, KIF14, KLRG1,
KRT77, KRTCAP3, LAD1, LAIR1, LCN2, LDHC, LEKR1, LGALS1, LMTK1, LNPEP, LOC102723899, LOC729800, LSM5, MAL2, MAMSTR, MAPKAPK2, MEN1, MESD, METTL24, METTL4, MIEN1, MINPP1, MND1, MOGAT1, MOXD1,
MSGN1, MTERF2, MTNR1A, MTX3, MYC, MYO5A, MYSM1, NAT8, NCEH1, NETO2, NFKBIE, NLRP12, NOCT, NUBPL, NXPE2, OBP2B, OCSTAMP, OLIG1, OMD, ONECUT1, OSBPL3, PAQR7, PAX9, PELP1, PEPD,
PEX5L, PFN2, PIGF, PLIN4, PMM1, PNLDC1, PPP1R14A, PPP1R9A, PRKAA2, PRKCZ, PROCA1, PRPS1L1, PSD3, PSMA8, PTGER3, PUDP, RAB32, RAB37, RAB7A, RAI1, RBBP9, RHOV, RPS6KA5, SAA1, SAA2-SAA4,
SAMSN1, SAP130, SCARA5, SCO1, SDCCAG8, SDR9C7, SEC14L3, SERPINA12, SERPINE2, SERTM1, SETDB1, SHBG, SLC10A2, SLC13A3, SLC22A3, SLC22A7, SLC23A1, SLC25A30, SLC35E3, SLC6A9, SLC9A6, SMARCA5, SMO, SNTB2, SOX4,
SPATA17, SPC25, STAP1, STEAP4, SUCNR1, SULT1B1, SULT1C3, SUSD4, TIAM2, TLR5, TMEM205, TPK1, TPMT, TRIAP1, TSC22D1, TSKU, TSPYL4, TTC39B, TTC39C, TTC5, TTLL10, TUSC3, UBXN8, UCK1, UGT3A1,
UMOD, UNC119, UPB1, UQCRB, URI1, USP10, UTRN, VIT, VNN1, WDR19, ZAP70, ZAR1, ZBED5, ZC3H12A, ZFAND1, ZNF24, ZNF317, ZNF329, ZNF397, ZNF398, ZSWIM7

Decreased expression (205):
FLVCR2, TMEM25, NXPH1, GLS, CDH1, PCSK1, GNG11, ABI1, CCDC136, BOLA1, PPP1R3G, NAIP, CLIP3, CD9, SLC38A10, PNRC2, GBP7, ZBTB16, RPL19, PLA2G5, DCBLD1, LPL, OTX1, TP53INP1, NIPAL1,
ABCA8, NCCRP1, PLEK, BCL2L2, ABHD2, JDP2, LEPR, CYP17A1, FABP5, LPIN1, TRIM66, LY6E, OR5D16, KCNH1, RSAD2, IP6K2, SF3B5, HSD17B6, GBP4, CNPY2, POLE2, NLRC5, MRPL58, KRTAP26-1, NPAS2,
SLC22A17, PTGR1, EIF5, FASTKD2, CCDC187, MPZL1, RNF139, RXFP2, PROCR, CYP2C18, GPR22, DIS3, LPAR3, SLC12A4, AVPR1A, KCNV1, DOK4, OASL, RWDD1, PHF11, MARCHF10, SCEL, CLDN7, CSDE1, PPARGC1A,
CLTB, NR0B2, IGFBP2, SCRIB, IKBKG, GBP6, PCDH18, PSEN2, MAP2K4, GSTM1, HPX, ABCG5, PNCK, GSTA5, CDV3, PPIA, ARHGEF39, VLDLR, CCND1, PROM1, VWC2, SAMD9L, OAS1, VEGFB, NMI,
MTHFD1L, CENPO, GOLM1, RHBDD2, TCIRG1, GIP, BMAL1, TMEM101, CACNB3, CXCR6, SPZ1, MAPK10, SASS6, MBNL2, BCL6B, CHKA, TMEM198, RNF6, TEAD1, RPL13, LIPC, CXXC1, PLXNA2, SLC16A11, ASGR1,
ELAC1, FAF1, PTGDS, RETREG1, LATS2, APOF, GREM2, ASS1, KCNMB4, XAF1, USP18, GJB6, SMIM22, OLAH, MARCO, OLIG3, IFIT1B, RNF144A, RENBP, IGFBP1, RGS16, NDRG1, DMBT1, IFFO1, FST,
MVB12A, STX11, CXCL13, ELAC2, SLC51B, TMTC2, ETNPPL, OAS2, TSPAN5, LRRC23, TUBA8, ABCG8, TM4SF5, TCF24, VAV2, PTCHD4, TENT5A, PNMA3, IFIT3, TMEM51, ABCD2, ZAN, ZCRB1, CNTN5, SLCO2A1,
GSC, EIF4EBP2, FXYD3, ZNF800, ABCB1, IRF7, MYCBP2, CCDC97, CBR1, HMOX1, DAG1, GADD45B, OSGIN1, ACOT1, MARCHF11, SHOC2, TEX19, SH2B2, FMO3, LGALS3BP, TCFL5, MCL1, CYP39A1, IFI44, LRRC8C,
BCL2L10, STEAP2, KMT2B, PRSS8, EMP2

Study: GDS4791
Link: http://www.ncbi.nlm.nih.gov/geo/query/acc.cgi?acc=GDS4791
